# 3hr cimetidine

Organism: Rattus norvegicus
Source: Enrichr library TG GATES 2020
Set type: genes differentially expressed in rat or human cells and tissues after a compound
Resource: https://toxico.nibiohn.go.jp/english/

Genes (36):
Cdh17, Slc6a6, Galnt4, Dram1, Cyp1a1, Clic2, LOC100910558, Col12a1, Cd74, Casp12, Dcn, RT1-T24-4, INF2Q, RT1-Ba, Cacna1f, S100a6, Traf6, RT1-CE1, Tenm2, Ptn, Col1a2, Sppl2a, LOC102555400, Rt1-ec2, Hamp,
Fnip1, Grtp1, Clec4a2, Tomt, Klhl25, Col1a1, Fitm2, Col5a2, Vim, Arpc4, Gpr68
